Set: AE-28-LX10_0.1uM
Species: Homo sapiens
Database: Harmonizome dataset NIBR DRUG-seq U2OS MoA Box Gene Expression Profiles
Description: Dose=0.1uM, n-Hexadecylphosphonocholine, Angiogenesis Inhibitors, proliferation inhibitor targeting PCYT1A (Novartis, 3600)
Link: https://pubchem.ncbi.nlm.nih.gov/compound/3600
Set type: drug perturbation
Association: gene-drug perturbation associations by differential expression of gene following drug perturbation
Measurement: gene expression by RNA-seq

Increased expression (19):
RPLP2, DHPS, RPS9, FKBP1A, LOC112694756, CYB5R3, GBP5, CDC20, SNRPD2, APRT, CENPM, TNNI3, SURF1, BLVRB, LSM7, NME1, CCT7, PPIB, SELENOM
